# NQO2

Organism: Homo sapiens
Source: Enrichr library LINCS L1000 CRISPR KO Consensus Sigs
Set type: genes differentially expressed after knockdown, knockout, mutation or overexpression of the named gene
Resource: https://maayanlab.cloud/sigcom-lincs/#/Download

Up-regulated or higher (240):
ABHD4, ACD, ACKR3, ACSL1, ADIPOQ, ADIRF, AHSP, ALOX5, AMOTL2, ANXA3, APOLD1, AQP3, ARMCX1, ARNT2, ASNS, ASPN, ASS1, ATP2A3, ATP6V1G1, ATP8B1, AUTS2, AZGP1, BASP1, BCAS1, BCAS2,
BEX4, BIRC3, BPHL, BTG2, CA2, CAMP, CASP10, CASP4, CAV2, CD36, CD52, CD55, CDH1, CDKN1A, CDV3, CEACAM6, CHAC1, CHMP4A, CIDEA, CITED2, CLC, COL11A1, CPA3, CPB1, CPE,
CREM, CRYAB, CTBP2, CTSK, CTSS, CYFIP2, CYP4B1, CYTIP, DACH1, DCLK1, DEFA4, DERL2, DHDDS, DIP2A, DLD, DLX2, DOCK9, DYSF, EGFL6, EIF5A, ELF4, EPCAM, ESYT1, ETS1, EVI2A,
EZR, FA2H, FBXW12, FGF13, FIS1, GALNT6, GAREM1, GNG11, GPNMB, GPR171, GPRC5A, GREM1, GSDMB, GTF2H3, HAUS2, HBD, HBP1, HK2, HLA-DQA1, HLA-F, HOXD1, HSPA1A, HSPA6, HSPB8, IL6,
INHBB, ITM2C, KCNS3, KLHL9, KRT17, KRT19, LCN2, LITAF, LOXL2, LRP2, LRRN3, LSM5, LTB, LXN, MAD1L1, MAFB, MAP1LC3B, MAP2K7, MAP4K4, MAP7, MARCKS, MCL1, MGAM, MGLL, MKNK2,
MPHOSPH8, MRPS33, MRS2, MYO1B, NANS, NDNF, NEDD9, NFATC3, NID2, NOTCH2NLA, NPC1, NPIPB3, NR4A2, NUSAP1, NXN, OSBPL10, PCNA, PDZK1IP1, PEG10, PELI1, PERP, PFKFB3, PIK3CD, PIP, PJA1,
PLAAT3, PLAAT4, PLEKHM1, PLIN1, PLK2, PLXNC1, POLR1B, PON2, PPP1R16B, PPP1R1A, PRDX2, PRKAR2B, PXDC1, PXDN, PYCARD, RAB11FIP1, RARRES2, REEP5, RETREG1, RGCC, RGS16, RGS3, RIN3, RND3, RNF125,
RREB1, RSL1D1, S100A11, S100A12, S100A4, SARAF, SC5D, SCGB1D2, SCGB2A2, SEC61G, SEMA6A, SGK1, SLC16A6, SLC2A1, SLC2A10, SLC2A3, SLC38A1, SLC38A2, SOCS1, SPINT1, STC1, STK10, STK38, STX3, TAC1,
TACSTD2, TAP1, TARP, TBC1D9, TFPI2, THBS2, THY1, TMEM140, TMEM204, TMSB15A, TOB1, TOX3, TPBG, TPD52, TRIB3, TRIP6, TSPAN13, TUFT1, UPP1, VNN2, VPS37B, VTCN1, WIPI1, WSB1, WWC1,
XBP1, XRCC2, YAP1, ZC3H12A, ZHX2, ZKSCAN1, ZNF160, ZNF395, ZNF430, ZNF44, ZNF611, ZNF652, ZNF721, ZNF91, ZNHIT1

Down-regulated or lower (249):
A2M, ABCA6, ACSL4, ACSL5, ACTA1, ACTB, ADAM28, ADAMDEC1, ADH6, AGPAT5, AHSG, AKAP7, AKR1B10, AKR7A2, ALDH1A2, ALDH3A1, AMBP, ANGEL2, ANP32E, AOX1, APLP2, APOA1, APOA2, APOB, APOC2,
APOC3, APOH, APOM, AQP4, ASCL1, ATP2A2, B4GALT6, BAALC, BAG2, BCHE, C1R, C1S, C3, CAPN6, CD1A, CD1E, CD302, CD320, CD69, CDC42EP4, CDC45, CDH2, CEP55, CGRRF1, CHI3L1,
CHPT1, CKB, CKM, CLIP3, COQ8A, CPB2, CPQ, CPS1, CPSF1, CSF1R, CSRP3, CST3, CTNNA2, CTSH, CUTC, CXCL5, CYFIP1, CYP2E1, CYP3A4, DAPK1, DDX3Y, DES, DESI2, DIRAS3, DKK1,
DLK1, DMD, DMPK, DPYD, EFEMP1, EIF1AY, ELP1, EMP3, EMX2, ENO2, EREG, ESD, ETV5, F12, FABP1, FAM216A, FAM3C, FANCL, FBXO11, FCGRT, FERMT1, FGG, FGL1, FMO5, FXYD6,
GABRP, GATA6, GATM, GC, GGA1, GLUL, GREB1, GRWD1, GSDME, HAS2, HEPH, HLF, HNMT, HNRNPUL1, HP, HS3ST1, ID1, IGFBP1, IGFBP2, IGFBP4, IGFBP6, IL7, IPO5, ISOC2, ITM2A,
KCNMB1, KCNN4, KDM5D, KLHL41, KRT6A, LGALS1, LGR5, LMO4, LOXL1, LRP1, LRP12, LYN, LZTFL1, MAGEA3, MAGEA6, MAOB, ME2, MEF2C, METRN, MGP, MMP12, MMRN1, MOXD1, MPHOSPH9, MSX1,
MT1G, MTMR11, MYBPC1, MYH2, MYL1, MYL2, NAGA, NEDD4, NEK4, NPM3, NR2F1, NUCKS1, NXT2, ODAM, ORM1, OXTR, PACSIN3, PAH, PALLD, PCOLCE2, PGC, PITX1, PLD3, PLSCR4, PODXL,
POLD1, PPP1CB, PPP1R3C, PRKCA, PRKDC, PRMT1, PRR16, PRR7, PRSS12, PTK7, PTP4A2, PYROXD1, RAB4A, RAD51AP1, RAMP1, RARRES1, RB1, RBP1, RMND5A, RNPS1, RPS4Y1, RPS5, RRAS, RUBCNL, SACS,
SATB2, SAXO6, SCML1, SELENOW, SERPINA1, SERPINC1, SERPIND1, SERPINF1, SFTPB, SGPP1, SIPA1L1, SIRT3, SLC16A1, SLC26A2, SLC27A5, SLC38A6, SLC5A6, SLCO1B3, SMPX, SPINK1, SQLE, SRC, ST3GAL6, STK38L, SUB1,
SULT2A1, SYMPK, TLR4, TMEM14A, TMEM38B, TNPO1, TPM2, TSC22D1, TSEN2, TSPAN7, TTN, TTR, TUBA1A, UBE2M, UBE2S, UGT2B4, USP9Y, VAPA, VRK3, WT1, WWTR1, YBX3, YEATS4, ZFP36L2
